# ACYP1

Organism: Homo sapiens
Source: CM4AI KOLF21J CRISPRi Gene Perturbation Atlas, Harmonizome

Up-regulated genes (228):
CD177 DSPP FABP2 FCRLB PHF20L1 CALY GSC GLB1L KIF4B LARP1B NLRP14 PDYN DIABLO MCM4 DDC NXPE1 CROCC2 IL4I1 C5orf46 EBF3 NENF DENND2D SUN3 RASGRF1 ZNF366
MS4A6E LRIT3 DNAJC22 ANKRD61 DMC1 GDF5 GH2 KLHL1 CD6 DYNLRB1 CXCL13 DPPA3 SBSN PRR19 NPRL2 CEBPA PRAP1 CST7 ZW10 POTEF IZUMO1 POPDC2 ANGPTL8 RUNX3 MATCAP2
LRRC61 ARPP21 IL2RA TGM6 CELF3 C7orf57 HKDC1 MRPL34 GOLGA8R CALR3 SLC30A4 SKIC2 ZNF726 TPH1 CNOT2 DUSP26 IP6K3 MTRES1 SLC6A2 ADAM20 TMIGD2 ALX3 SFMBT1 STAB2 TBX6
TEX11 ENPP3 KRT27 GFI1B RPS2 SMIM36 DAOA FAM209B GJD2 TMEM80 ALDH3B1 TJP2 ZNF837 KLHL7 GJB5 AGBL3 TMEM151A ZC3H12A NRN1 CCN5 ADAM12 HSD11B2 OR52A5 NPIPA3 AGTR1
OR51I2 UNC45B SLC7A6OS AKR1C2 INKA1 ISOC2 LANCL3 CDSN ABHD1 TMEM233 CCL22 CAPN9 CLCN4 TM4SF1 VWC2L IL17REL UHMK1 GBX2 HSPB8 ATOH1 SLC34A2 MAP1LC3C CST11 NLRP6 GP2
CYP3A43 ASB10 TNS1 ZNF770 MBLAC1 PLET1 CD160 HOMER3 CPLANE1 EDAR PLCXD1 SPEGNB ZNF845 KCNC2 MAP4K1 MLN SCN2B ZNF485 FGR SYCP1 APOC2 FGF11 GRAPL TRPM8 KCNV1
FUT3 CACNB2 ERMN F2 ATP13A5 PTH EPHB3 KCNA6 MAP3K2 SPAG17 CCR9 CCL27 RAX2 PMP2 CCDC170 GRIK4 ALDH7A1 DNAAF19 BSND MAG OVOL1 GPX6 PRSS21 GABRR3 UCN
DRC5 EPX POU3F4 KCNJ5 HBZ BPIFC CHADL MIXL1 NSG2 RASA4 ARL3 CELA2B DEFB109B CISD3 MTNR1B AVP SYT5 ULBP1 MYT1L OR56A1 ALLC SRI TNFSF15 OTP FBXO40
NPPA SLITRK6 TMPRSS13 SCGB3A1 CDH19 OSTN NHLRC4 MAGEA12 MAPK8IP2 RTL5 LAMB4 PLD4 MUC13 TSHB ASB17 YIPF4 CD27 PCDHB14 TEDC2 TIA1 NKPD1 OC90 SIX2 EIF2S3B PPEF2
PRB1 B3GAT1 TSPAN1
